Organism: Homo sapiens
Source: Enrichr library LINCS L1000 Chem Pert
Set type: genes differentially expressed after treatment with a drug or compound
Resource: https://clue.io/

Up-regulated or higher (25):
PTK2B, CBLL1, CDC42, ESR1, ENTREP3, GRIK1, EHMT1, PRSS23, SNTB2, CDK10, EDA, GNAI2, HNRNPD, CTSB, DPM2, AAK1, CAPN10, COPS8, ITCH, MARCKS, CBX4, PODNL1, ECEL1, TRIM13, H2BC8

Down-regulated or lower (29):
ABCC6 ABHD2 ALDOA AMDHD2 ANKRA2 AURKA BAHCC1 BSPRY CCNF CEP97 CLDN7 CREBBP DPP6 EED EMC7 FAM149B1 HLA-DRA HSPH1 ILF3 INPP1 KLHL21 MELK RECK RFC2 SH3BP5
SLC19A4P SYNE2 TDRD3 ZNF586

Gene list: CPC014 HCC515 6H-BRD-K52911425-10.0
